# TRAPPC12

Organism: Homo sapiens
Source: CM4AI KOLF21J CRISPRi Gene Perturbation Atlas, Harmonizome

Up-regulated genes (215):
ABCA4, ALDH3A1, ANKRD34A, APOA2, APOC4, ARHGDIG, ARL6, AVPR1A, B4GALNT2, BBS9, BIRC3, BLNK, BPIFB1, BTNL8, C1orf141, C20orf204, C2CD3, C2CD4B, C2orf76, C5, C7orf57, CACNA2D4, CARD9, CASQ1, CCHCR1,
CCR5, CD300LF, CDC123, CDCA8, CFAP206, CFAP45, CFAP54, CFHR3, CIDEC, CIMIP4, CLCN5, CLDN34, CLDND1, CLEC14A, CLEC18B, CLIP4, CMTM5, CNTF, COL21A1, COL3A1, CRYL1, CTXND2, CXCL5, CXorf58, CYP2F1,
CYP4A22, CYP51A1, DCP1A, DCST1, DDAH1, DDX43, DEFB131B, DIRAS2, DMTN, DNASE1L3, DRC5, DSG1, DUSP3, ECM1, EPS8, ESYT2, ETV7, FAM219B, FBXO6, FGF6, FMNL2, FMR1NB, FOXN3, FRK, GATA4,
GLDN, GLYATL3, GOLGA8M, GPR26, GPR62, GSTM5, GSTT2B, GTF2A1L, GYPB, H3-7, HABP2, HAVCR1, HES7, HLA-DMA, HSPA6, HTD2, IFIH1, IGSF3, IL23R, JUP, KAZALD1, KCNE4, LGALS2, LRRC61, LST1,
LY96, MKRN3, MS4A4A, MUCL3, NCAPH, NEDD4L, NELL1, NNMT, NPIPA3, NR4A3, NUF2, NUP155, OLAH, OR1A1, OR2H2, OR4N2, OR52H1, OR5A1, OTP, PCARE, PCDH8, PCDHGB3, PDF, PDYN, PI16,
PKD2L1, PLA2G4E, PLET1, PNRC1, POU2AF1, POU3F2, POU4F1, PRDM16, PRG4, PTGDR2, PTGFR, PTH, PVALB, RAET1G, RASAL1, RASL10A, RAX, RD3, RGS13, RGS8, RHOJ, RLIM, RNF41, ROBO4, RORC,
RSPO1, RSPRY1, RXRG, SCG2, SCNN1G, SEPTIN12, SERPINA10, SERPIND1, SGPP2, SLA2, SLC20A2, SLC22A14, SLC23A3, SLC25A35, SLC26A1, SLC26A9, SLC34A1, SLC47A2, SLC4A1, SLC6A20, SMIM22, SPHKAP, SPIC, SPINT4, SST,
SSTR1, STAC, STAP1, STBD1, STRBP, SYN2, TAF1L, TBC1D9, TBX1, TBXT, TCAP, TCF7L2, THBD, THTPA, TMEM120B, TMEM37, TMIE, TMPRSS13, TNIP3, TPTE2, TRAF3, TRIM15, TRIQK, TSSK4, TWIST1,
UAP1, USP36, VWA7, WDR72, WWP2, XCL1, ZC3H12D, ZIM2, ZMYND10, ZNF132, ZNF205, ZNF394, ZNF503, ZNF98, ZSCAN4
